CRCGN008_HEPG2_24H:K22
Homo sapiens, Harmonizome dataset Carcinogenome Chemical Perturbation Carcinogenicity Signatures

clofibrate 2.72 um perturbation at 24 h in HEPG2 (Carcinogenome)

Set type: small molecule perturbation
Association: gene-small molecule perturbation associations by differential expression of gene following small molecule perturbation
Measurement: gene expression by L1000 assay

Increased expression (102):
- HERC6 (HECT and RLD domain containing E3 ubiquitin protein ligase family member 6)
- MAMLD1 (mastermind like domain containing 1)
- VPS28 (VPS28 subunit of ESCRT-I)
- HLA-DMA (major histocompatibility complex, class II, DM alpha)
- NUDT9 (nudix hydrolase 9)
- E2F2 (E2F transcription factor 2)
- MLLT11 (MLLT11 transcription factor 7 cofactor)
- P4HTM (prolyl 4-hydroxylase, transmembrane)
- NOL3 (nucleolar protein 3)
- LOC122526780 (uncharacterized LOC122526780)
- CBR3 (carbonyl reductase 3)
- RRS1 (regulator of ribosome synthesis 1)
- APBB2 (amyloid beta precursor protein binding family B member 2)
- CCL2 (C-C motif chemokine ligand 2)
- OAS2 (2'-5'-oligoadenylate synthetase 2)
- EGF (epidermal growth factor)
- VGLL4 (vestigial like family member 4)
- CYCS (cytochrome c, somatic)
- TIAM1 (TIAM Rac1 associated GEF 1)
- ZNF589 (zinc finger protein 589)
- PLSCR1 (phospholipid scramblase 1)
- HTR1D (5-hydroxytryptamine receptor 1D)
- MAP7 (microtubule associated protein 7)
- GSTZ1 (glutathione S-transferase zeta 1)
- GOLGA6B (golgin A6 family member B)
- IKBKE (inhibitor of nuclear factor kappa B kinase subunit epsilon)
- CRYGB (crystallin gamma B)
- OR1G1 (olfactory receptor family 1 subfamily G member 1)
- IL22 (interleukin 22)
- PIH1D1 (PIH1 domain containing 1)
- ZNF26 (zinc finger protein 26)
- ERCC4 (ERCC excision repair 4, endonuclease catalytic subunit)
- TEX15 (testis expressed 15, meiosis and synapsis associated)
- MUC16 (mucin 16, cell surface associated)
- ART3 (ADP-ribosyltransferase 3 (inactive))
- TRIM6-TRIM34 (TRIM6-TRIM34 readthrough)
- IFIT1 (interferon induced protein with tetratricopeptide repeats 1)
- SHFL (shiftless antiviral inhibitor of ribosomal frameshifting)
- PCDHGA10 (protocadherin gamma subfamily A, 10)
- FOXO3 (forkhead box O3)
- TRADD (TNFRSF1A associated via death domain)
- LGALS13 (galectin 13)
- RSAD2 (radical S-adenosyl methionine domain containing 2)
- CNTN1 (contactin 1)
- PLSCR3 (phospholipid scramblase 3)
- CKMT2 (creatine kinase, mitochondrial 2)
- CZIB (CXXC motif containing zinc binding protein)
- AHSA1 (activator of HSP90 ATPase activity 1)
- ASB7 (ankyrin repeat and SOCS box containing 7)
- RTP4 (receptor transporter protein 4)
- OAS1 (2'-5'-oligoadenylate synthetase 1)
- ADAMTS9 (ADAM metallopeptidase with thrombospondin type 1 motif 9)
- CDON (cell adhesion associated, oncogene regulated)
- KLHL11 (kelch like family member 11)
- CASQ1 (calsequestrin 1)
- BMP3 (bone morphogenetic protein 3)
- SPTA1 (spectrin alpha, erythrocytic 1)
- CRISP2 (cysteine rich secretory protein 2)
- CYP24A1 (cytochrome P450 family 24 subfamily A member 1)
- CEP41 (centrosomal protein 41)
- LGR4 (leucine rich repeat containing G protein-coupled receptor 4)
- KCNE1 (potassium voltage-gated channel subfamily E regulatory subunit 1)
- COX6A2 (cytochrome c oxidase subunit 6A2)
- HSPA1L (heat shock protein family A (Hsp70) member 1 like)
- MCHR1 (melanin concentrating hormone receptor 1)
- LIMD1 (LIM domain containing 1)
- MX1 (MX dynamin like GTPase 1)
- USP2 (ubiquitin specific peptidase 2)
- ITGB1BP2 (integrin subunit beta 1 binding protein 2)
- KLF1 (KLF transcription factor 1)
- ZNF552 (zinc finger protein 552)
- KEL (Kell metallo-endopeptidase (Kell blood group))
- DDX60 (DExD/H-box helicase 60)
- RSPH14 (radial spoke head 14 homolog)
- VPS50 (VPS50 subunit of EARP/GARPII complex)
- SMAD3 (SMAD family member 3)
- ZNF507 (zinc finger protein 507)
- APOBEC2 (apolipoprotein B mRNA editing enzyme catalytic subunit 2)
- ACTN2 (actinin alpha 2)
- ZBBX (zinc finger B-box domain containing)
- DCUN1D4 (defective in cullin neddylation 1 domain containing 4)
- ADAMTS6 (ADAM metallopeptidase with thrombospondin type 1 motif 6)
- TESPA1 (thymocyte expressed, positive selection associated 1)
- IL12A (interleukin 12A)
- RIGI (RNA sensor RIG-I)
- SLC15A2 (solute carrier family 15 member 2)
- IFI44L (interferon induced protein 44 like)
- RNPS1 (RNA binding protein with serine rich domain 1)
- SMIM41 (small integral membrane protein 41)
- GABRB2 (gamma-aminobutyric acid type A receptor subunit beta2)
- BTG4 (BTG anti-proliferation factor 4)
- WNT2 (Wnt family member 2)
- TRPM6 (transient receptor potential cation channel subfamily M member 6)
- GYPB (glycophorin B (MNS blood group))
- HLA-DMB (major histocompatibility complex, class II, DM beta)
- ADAM21 (ADAM metallopeptidase domain 21)
- CASP10 (caspase 10)
- MMP26 (matrix metallopeptidase 26)
- KCNH1 (potassium voltage-gated channel subfamily H member 1)
- DUSP13A (dual specificity phosphatase 13A)
- CFAP44 (cilia and flagella associated protein 44)
- WWC1 (WW and C2 domain containing 1)

Decreased expression (34):
NRIP1, CD320, C2CD5, ZMIZ1, ITFG1, RPS5, RGS2, RHEB, VDAC1, SUPV3L1, LSM5, CRK, ID2, OXA1L, CDC25B, FOS, RNF167, SAMD14, RHOB, DDX50, RPL11, MTOR, SOAT2, ITGB1BP1, NVL,
INPP5A, CCL24, SHOC2, SMG5, SPINK1, DUSP14, PSMD13, RAP1GAP, CDH22
